# LJP006 HME1 3H-alvocidib-10

Organism: Homo sapiens
Source: Enrichr library LINCS L1000 Chem Pert
Set type: genes differentially expressed after treatment with a drug or compound
Resource: https://clue.io/

Up-regulated or higher (46):
ADIRF, AEBP1, AGR2, CAV2, CETN2, CETN3, CFB, CFD, CFH, CFHR2, CHI3L1, COL11A1, COL1A2, COL3A1, COMP, CP, DDR2, GSE1, HSD11B1, IGL, LAGE3, LTBP1, LTBP3, NBL1, NTS,
ORM1, PPP1R3C, RARRES2, S100P, SEL1L3, SERPINE2, SERPING1, SLCO1B3, SORD, SPINT2, SRD5A1, SST, ST6GAL1, STRA13, SULF1, TBC1D16, TBX2, TRBC1, TSPAN13, WFDC1, WFDC2

Down-regulated or lower (114):
- ABL1 (ABL proto-oncogene 1, non-receptor tyrosine kinase)
- ADM (adrenomedullin)
- ADO (2-aminoethanethiol dioxygenase)
- ADRB2 (adrenoceptor beta 2)
- AMIGO2 (adhesion molecule with Ig like domain 2)
- AREG (amphiregulin)
- ATF3 (activating transcription factor 3)
- BHLHE40 (basic helix-loop-helix family member e40)
- BIN1 (bridging integrator 1)
- BMP2 (bone morphogenetic protein 2)
- BTG1 (BTG anti-proliferation factor 1)
- CCN1 (cellular communication network factor 1)
- CDC25A (cell division cycle 25A)
- CEBPB (CCAAT enhancer binding protein beta)
- CHIC2 (cysteine rich hydrophobic domain 2)
- CXCL1 (C-X-C motif chemokine ligand 1)
- CXCL2 (C-X-C motif chemokine ligand 2)
- CXCL8 (C-X-C motif chemokine ligand 8)
- DDIT4 (DNA damage inducible transcript 4)
- DLK1 (delta like non-canonical Notch ligand 1)
- DNAJB1 (DnaJ heat shock protein family (Hsp40) member B1)
- DST (dystonin)
- DUSP1 (dual specificity phosphatase 1)
- DUSP4 (dual specificity phosphatase 4)
- DUSP5 (dual specificity phosphatase 5)
- DUSP6 (dual specificity phosphatase 6)
- EGR2 (early growth response 2)
- EIF5 (eukaryotic translation initiation factor 5)
- ELK3 (ETS transcription factor ELK3)
- ENC1 (ectodermal-neural cortex 1)
- ETS2 (ETS proto-oncogene 2, transcription factor)
- FASTKD5 (FASTK mitochondrial RNA regulator 5)
- FEM1C (fem-1 homolog C)
- FOSL1 (FOS like 1, AP-1 transcription factor subunit)
- FOXO1 (forkhead box O1)
- FOXO3 (forkhead box O3)
- FZD7 (frizzled class receptor 7)
- GADD45A (growth arrest and DNA damage inducible alpha)
- GADD45B (growth arrest and DNA damage inducible beta)
- GATA3 (GATA binding protein 3)
- GEM (GTP binding protein overexpressed in skeletal muscle)
- GSDME (gasdermin E)
- H2AC6 (H2A clustered histone 6)
- HBEGF (heparin binding EGF like growth factor)
- HMGA2 (high mobility group AT-hook 2)
- HMOX1 (heme oxygenase 1)
- HSPA8 (heat shock protein family A (Hsp70) member 8)
- HSPH1 (heat shock protein family H (Hsp110) member 1)
- IER2 (immediate early response 2)
- IER3 (immediate early response 3)
- IER5 (immediate early response 5)
- IL32 (interleukin 32)
- JUN (Jun proto-oncogene, AP-1 transcription factor subunit)
- JUNB (JunB proto-oncogene, AP-1 transcription factor subunit)
- JUND (JunD proto-oncogene, AP-1 transcription factor subunit)
- KDM3A (lysine demethylase 3A)
- KLF4 (KLF transcription factor 4)
- KLF6 (KLF transcription factor 6)
- KRT14 (keratin 14)
- KRT6B (keratin 6B)
- LDLR (low density lipoprotein receptor)
- MAFB (MAF bZIP transcription factor B)
- MAFF (MAF bZIP transcription factor F)
- MARCKS (myristoylated alanine rich protein kinase C substrate)
- MAT2A (methionine adenosyltransferase 2A)
- MCL1 (MCL1 apoptosis regulator, BCL2 family member)
- MEX3D (mex-3 RNA binding family member D)
- MKNK2 (MAPK interacting serine/threonine kinase 2)
- MYC (MYC proto-oncogene, bHLH transcription factor)
- NAMPT (nicotinamide phosphoribosyltransferase)
- NFIL3 (nuclear factor, interleukin 3 regulated)
- NFKBIA (NFKB inhibitor alpha)
- NRIP1 (nuclear receptor interacting protein 1)
- NTRK2 (neurotrophic receptor tyrosine kinase 2)
- PDGFA (platelet derived growth factor subunit A)
- PLAU (plasminogen activator, urokinase)
- PROM1 (prominin 1)
- PTN (pleiotrophin)
- PTX3 (pentraxin 3)
- RELB (RELB proto-oncogene, NF-kB subunit)
- RND3 (Rho family GTPase 3)
- RRAS2 (RAS related 2)
- SAMD4A (sterile alpha motif domain containing 4A)
- SCGB1D2 (secretoglobin family 1D member 2)
- SCGB2A2 (secretoglobin family 2A member 2)
- SDC4 (syndecan 4)
- SERTAD2 (SERTA domain containing 2)
- SFRP1 (secreted frizzled related protein 1)
- SGK1 (serum/glucocorticoid regulated kinase 1)
- SLC38A1 (solute carrier family 38 member 1)
- SMAD7 (SMAD family member 7)
- SNX11 (sorting nexin 11)
- SOX4 (SRY-box transcription factor 4)
- SPOCK1 (SPARC (osteonectin), cwcv and kazal like domains proteoglycan 1)
- SPRED2 (sprouty related EVH1 domain containing 2)
- SPRY2 (sprouty RTK signaling antagonist 2)
- SYNJ2 (synaptojanin 2)
- TBX3 (T-box transcription factor 3)
- TENT5A (terminal nucleotidyltransferase 5A)
- TGIF1 (TGFB induced factor homeobox 1)
- TIMM9 (translocase of inner mitochondrial membrane 9)
- TIPARP (TCDD inducible poly(ADP-ribose) polymerase)
- TLE4 (TLE family member 4, transcriptional corepressor)
- TM4SF1 (transmembrane 4 L six family member 1)
- TNFAIP3 (TNF alpha induced protein 3)
- TOB2 (transducer of ERBB2, 2)
- TSC22D2 (TSC22 domain family member 2)
- TUBB2A (tubulin beta 2A class IIa)
- VAPA (VAMP associated protein A)
- VCL (vinculin)
- WEE1 (WEE1 G2 checkpoint kinase)
- ZFP36 (ZFP36 zinc finger CCCH-type)
- ZFP36L1 (ZFP36 like 1 zinc finger CCCH-type)
- ZFP36L2 (ZFP36 like 2 zinc finger CCCH-type)
